Gene list: 7d INAH
Species: Rattus norvegicus
Database: Enrichr library TG GATES 2020
Set type: genes differentially expressed in rat or human cells and tissues after a compound
Resource: https://toxico.nibiohn.go.jp/english/

Genes (88):
- Il7r (interleukin 7 receptor)
- Nup153 (nucleoporin 153)
- Tstd1 (thiosulfate sulfurtransferase like domain containing 1)
- Zfp207 (zinc finger protein 207)
- Lmo7 (LIM domain 7)
- Sfpq (splicing factor proline and glutamine rich)
- Tasor2 (transcription activation suppressor family member 2)
- Ufl1 (Ufm1-specific ligase 1)
- Zfp280d (zinc finger protein 280D)
- Slc1a2 (solute carrier family 1 member 2)
- Mpeg1 (macrophage expressed 1)
- Ccnl2 (cyclin L2)
- Ankrd13c (ankyrin repeat domain 13C)
- Cobl (cordon-bleu WH2 repeat protein)
- Aldh5a1 (aldehyde dehydrogenase 5 family, member A1)
- Cpap (centrosome assembly and centriole elongation protein)
- Ptbp3 (polypyrimidine tract binding protein 3)
- Nampt (nicotinamide phosphoribosyltransferase)
- Casp12 (caspase 12)
- Sltm (SAFB-like, transcription modulator)
- Eri2 (ERI1 exoribonuclease family member 2)
- Asrgl1 (asparaginase and isoaspartyl peptidase 1)
- Urb1 (URB1 ribosome biogenesis factor)
- Snurf-ps2 (SNRPN upstream open reading frame, pseudogene 2)
- Nolc1 (nucleolar and coiled-body phosphoprotein 1)
- Pilra (paired immunoglobin-like type 2 receptor alpha)
- Fpgt (fucose-1-phosphate guanylyltransferase)
- Pabpn1 (poly(A) binding protein, nuclear 1)
- Gadd45a (growth arrest and DNA-damage-inducible, alpha)
- Ptprj (protein tyrosine phosphatase, receptor type, J)
- Osbpl3 (oxysterol binding protein-like 3)
- Irf9 (interferon regulatory factor 9)
- Cbfb (core-binding factor subunit beta)
- Col13a1 (collagen type XIII alpha 1 chain)
- Eif1a (eukaryotic translation initiation factor 1A)
- Flii (FLII, actin remodeling protein)
- Dph5 (diphthamide biosynthesis 5)
- Cyp1a2 (cytochrome P450, family 1, subfamily a, polypeptide 2)
- Capn5 (calpain 5)
- Esrrg (estrogen-related receptor gamma)
- Rngtt (RNA guanylyltransferase and 5'-phosphatase)
- Pla2g4a (phospholipase A2 group 4A)
- Nol8 (nucleolar protein 8)
- Pla2g12a (phospholipase A2, group XIIA)
- Jam2 (junctional adhesion molecule 2)
- Marcks (myristoylated alanine rich protein kinase C substrate)
- Cd5l (Cd5 molecule-like)
- Ly6e (lymphocyte antigen 6 family member E)
- Resp18 (regulated endocrine-specific protein 18)
- Ildr2 (immunoglobulin-like domain containing receptor 2)
- Cyp1a1 (cytochrome P450, family 1, subfamily a, polypeptide 1)
- Lgals3bp (galectin 3 binding protein)
- R3hdm2 (R3H domain containing 2)
- Ifrd1 (interferon-related developmental regulator 1)
- Rsad2 (radical S-adenosyl methionine domain containing 2)
- Irf7 (interferon regulatory factor 7)
- Ap1s2 (adaptor related protein complex 1 subunit sigma 2)
- Cops9 (COP9 signalosome subunit 9)
- Nr3c1 (nuclear receptor subfamily 3, group C, member 1)
- Gin1 (gypsy retrotransposon integrase 1)
- Tbc1d14 (TBC1 domain family, member 14)
- Gtpbp4 (GTP binding protein 4)
- Igtp (interferon gamma induced GTPase)
- Clec4f (C-type lectin domain family 4, member F)
- RPS4L
- Chsy1 (chondroitin sulfate synthase 1)
- Bcor (BCL6 co-repressor)
- Nifk (nucleolar protein interacting with the FHA domain of MKI67)
- Arrdc4 (arrestin domain containing 4)
- Cd63 (Cd63 molecule)
- Msh3 (mutS homolog 3)
- Myo18a (myosin XVIIIa)
- Cmpk2 (cytidine/uridine monophosphate kinase 2)
- Rtn4 (reticulon 4)
- Saxo6 (stabilizer of axonemal microtubules 6)
- Eif3a (eukaryotic translation initiation factor 3, subunit A)
- Ms4a6a (membrane spanning 4-domains A6A)
- Pdcl (phosducin like)
- Hnrnpu (heterogeneous nuclear ribonucleoprotein U)
- Msn (moesin)
- LOC102554078 (uncharacterized LOC102554078)
- Heatr3 (HEAT repeat containing 3)
- Prim1 (DNA primase subunit 1)
- Ppp1r3b (protein phosphatase 1, regulatory subunit 3B)
- Pamr1 (peptidase domain containing associated with muscle regeneration 1)
- Cpb1 (carboxypeptidase B1)
- LOC100911030
- Mt2 (metallothionein 2)
